Organism: Mus musculus
Source: Enrichr library Gene Perturbations from GEO
Set type: genes differentially expressed after knockdown, knockout, mutation or overexpression of the named gene
Resource: http://www.ncbi.nlm.nih.gov/geo/

Up-regulated or higher (248):
Slc2a4, Ccn2, Fhod3, Sod2, Myl2, Pln, Plin5, Btg2, Popdc2, Hbb-b1, Cyc1, E430024C06RIK, Myzap, Ank, Atp5mc3, Mrpl2, Coq9, Prdx1, Cryab, Hspd1, Egln1, Timm23, Hspb1, Amd1, Klhl7,
H1f2, Tpi1, B2m, Mid1ip1, Gm10221, Mdh2, Mpc2, Cdc34, Tuba4a, Etfa, Cox6a1, Dlat, Fth1, Fhl2, Cox6b1, Ndufb9, Retreg1, Rnf128, Gstk1, Coxfa4, Pigp, LOC100505088, Kpna2, Ndufs1, Cox5a,
1200015M12Rik, Inpp5a, Ndufb11, Myh6, Decr1, Mt1, Amacr, Sar1b, Prdx3, Etfdh, Atp5f1c, Coq7, Mdh1, Suclg1, Gstm2, Ndufa6, Immt, Lonp1, Ndufa8, Hopx, Gm13430, Ptgds, Atp5mc1, Atp1a2, Asb2,
Ndufa9, Iscu, Tnnc1, Des, Ndrg2, Cs, Ckm, Sord, Slc25a3, Ndufa13, Stard7, Hibadh, Pdha1, Pacsin2, Grpel1, Sdhd, Pink1, Atf3, Maob, Casq2, Tnnt2, Pkm, Ndufs3, Idh2, Ubc,
Bhlhb9, Vdac1, Sucla2, Slc16a1, C1qbp, Uqcrb, Hadh, Tnni3, Atp5me, Cox4i1, Ndufv3, Aldh6a1, Abra, Rasl11b, Ifi205, Ddit4, Cox7a2, Clic4, Chchd10, Acadvl, Atp5f1b, Ndufa5, Thbs1, Eci1, Lclat1,
Mcrip2, Tcap, Gatd3a, Uqcrh, Ogn, Picalm, Ndufv1, Aldoa, Cox5b, Ndufs2, Got2, Ndrg4, Pdhb, Isca1, Etfb, Ech1, Ndufb10, Chchd2, 1200016E24RIK, Idh3g, Gapdh, Klf9, Bdh1, Pptc7, Myom1,
Txnip, Pcbp1, Pik3cd, Prxl2b, Hk2, Nnt, Glrx5, Gsta4, Mrpl42, Fabp3, Acta2, Cox6c, Uqcrc2, Ndufb8, Mtfp1, Sdhb, Fsd2, Psap, Ndufa12, Pttg1, Cox6a2, Nfkbia, Slc25a20, Uqcrfs1, Atp5po,
Dnajc15, Usp2, Idh3a, Ldhb, Slc38a2, Dld, Uqcrc1, Xirp1, Il15, Bnip3, Hadhb, Got1, Slmap, Ca14, Cyb5a, Lpl, Echs1, Asb11, Bckdhb, Kdg4, Oxct1, Tecr, Hspb7, Hpf1, Emc2,
Gm16374, Atp5f1a, Hadha, Ano10, Vdac2, Ndufb7, Slc25a5, Atp5pb, Slc25a11, Lgals1, Otud1, Nppb, 3930401B19Rik, Gstm1, Atp5f1d, Tmem70, Mt2, Stk40, BC004004, Ephx2, Acadm, Dnajb4, Suclg2, Gm3150, Cd36,
Acaa2, Tpm1, Cox8b, Ndufs7, Adamts1, Ckmt2, Tuba8, Eci2, Bsg, Serpine1, Tgm2, Hba-a2, Mpc1, Hjv, Aco2, Eno3, Myl3, Lmod2, Alas2, Ndufv2, Gpx4, Cycs, Slc25a4

Down-regulated or lower (352):
1110002E22Rik, Abca8a, Ackr3, Acta1, Actb, Actn2, Adprhl1, Afap1l1, Akr1a1, Alb, Angpt1, Ankrd1, Ankrd23, Antxr2, Anxa5, Aplnr, Apoe, App, Aqp1, Arpc3, Art1, Art3, Atp5f1e, Atp5if1, Atp5mk,
Bag3, BC094435, Bgn, C1qc, Calr, Canx, Capns1, Casq1, Cav1, Cav2, Cavin2, Ccdc80, Ccl21a, Cct2, Cd34, Cd81, Cdc42ep3, Cish, Clec2d, Clu, Cnih1, Col1a2, Col3a1, Col4a1, Col4a2,
Col5a2, Col6a1, Col6a2, Col6a3, Comt, Cox7a2l, Cpe, Crip1, Csf1r, Cst3, Scp2, Ctnnb1, Dad1, Dazap2, Dcn, Dennd5a, Dhrs7c, Dkk3, Dnajb9, Doc2g, Dpt, Dpysl2, Dsp, Dusp1, Edf1,
Eef1a1, Eef1b2, Eid1, Eif3e, Eif3f, Eif3k, Eif4a2, Elovl5, Enpep, Ero1a, Ets1, Fabp1, Fabp4, Fabp5, Fam174b, Fau, Fgf12, Fkbp3, Fkbp9, Fndc3b, Fstl1, Ftl1, Fuca2, Gabarap, Gas1,
Gask1b, Gja1, Gm10268, Gm10269, Gm10709, Gm12191, Gm12508, Gm16409, GM19420, Gm2710, GM3601, Gm5526, Gm5805, Gm6788, Gm8225, Gm9790, Gnai2, Gng11, Gpx3, Grn, Gsn, Gstp1, H3f3a, Hacd1, Hexa,
Higd2a, Hint1, Hmgn1, Hmgn2-ps1, Hrc, Hsp90ab1, Hsp90b1, Hspa5, Hspb6, Htra1, Id1, Ifi27l2a, Ifitm2, Ifitm3, Igfbp5, Igfbp7, Itm2a, Itm2b, Itm2c, Bri3, Kdelr2, Lamp2, Laptm4b, Ldha, LHFP, LOC100044627,
LOC100048552, LOC100503055, LOC630855, Lpin1, Lrrc2, Lum, Lyz1, Lyz2, Manf, Map1lc3a, Map7d1, Marcks, Mfap4, Mfap5, Mfge8, Mgll, Mgp, Mien1, Mlf1, Mmp2, Morf4l2, Mrps6, Mup10, Mup7, Mybphl,
Myl12a, Myl12b, Myl4, Myl6, Myl7, Myl9, Mylk3, Myom2, Myoz2, Naa38, Naca, Ndfip1, Ndufa11, Ndufa2, Nedd4, Nid1, Nme2, Npm1, Nppa, Nptn, Nrep, Nrtn, Nudt4, Nudt8, Obscn,
Id3, P4hb, Pabpc1, Pabpc4, Paip2, Pam, Parm1, Pdia3, Pdk4, Pkig, Plpp3, Rbp7, Postn, Ppia, Ppib, Ppic, Ppp1r14c, Prdx2, Psma7, Ptma, Pum3, Pxdn, Pygb, Rabac1, Rack1,
Rflnb, Rgs5, Rhoq, Rnase4, Rnaset2a, Rpl10, Rpl10a, Rpl11, Rpl13, Rpl13a, Rpl14, Rpl15, Rpl17, Rpl17-ps10, Rpl18, Rpl18a, Rpl21, Rpl22l1, Rpl23, Rpl23a, Rpl26, Rpl27, Rpl27a, Rpl28, Rpl3,
Rpl31-ps12, Rpl32, Rpl34, Rpl35, Rpl35a, Rpl36, Rpl36al, Rpl36a, Rpl37a, Rpl37rt, Rpl38, Rpl39-ps1, Rpl4, Rpl41, Rpl5, Rpl6, Rpl7, Rpl7a, Rpl8, Rpl9, Rplp0, Rplp1, Rps10, Rps11, Rps12, Rps14,
Rps15a, Rps16-ps2, Rps17, Rps18-ps6, Rps19, Rps2, Rps20, Rps21, Rps23, Rps24, Rps26, Rps27a, Rps27l, Rps27rt, Rps28, Rps29, Rps3a1, Rps4x, Rps5, Rps6-ps4, Rps7, Rps8, Rrad, Rsph3b, Rtraf,
S100a11, Sdhaf4, Selenop, Serf2, Serinc3, Serpina1c, Serping1, Serpinh1, Sfr1, Shisa5, Slc47a1, Sln, Smim14, Smpx, Snrpe, Sox18, Sparc, Sparcl1, Spcs1, Spryd7, Srsf5, Sspn, Stard10, Stmp1, Stt3b,
Tceal9, Timp2, Tm4sf1, Tma7, Tmco1, Tmem147, Tmem163, Tmem176b, Tmem182, Tmem256, Tmem86a, Tmsb10, Tmsb4x, Tpm4, Tppp3, Trf, Trim63, Tspan13, Ttr, Tuba1a, Tuba1b, Twf2, Ubb-ps, Vim, Ywhab

Gene list: Ncoa2 KO mouse GSE41558 sample 3047
Study: GSE41558
